PALB2
Homo sapiens, Harmonizome dataset CM4AI KOLF21J CRISPRi Gene Perturbation Atlas

partner and localizer of BRCA2. This gene encodes a protein that may function in tumor suppression. This protein binds to and colocalizes with the breast cancer 2 early onset protein (BRCA2) in nuclear foci and likely permits the stable intranuclear localization and accumulation of BRCA2. [provided by RefSeq, Jul 2008] (NCBI Entrez Gene Database, 79728)

Set type: gene perturbation
Association: gene-gene perturbation associations by differential expression of gene A following perturbation of gene B
Measurement: gene expression by RNA-seq

Increased expression (218):
CHRNG, FAM86B1, FCRL5, KCNMB1, FBXO4, ZNF184, TMEM217, SPNS2, KCNIP2, GPR183, MANSC4, GFAP, OR51A7, PRELP, CRB1, PCDHB6, NCF2, CCNB3, UMOD, FCGBP, FREM3, TTPA, PHYHIPL, ABCA4, TIE1,
SGCZ, FAM161B, MEIG1, CYGB, CHTF8, KRTAP13-4, IRX5, PRR27, C2orf78, OC90, IFI6, LGR6, HEPHL1, CORO6, LGALS3, ATG4A, ATP1A4, SPX, NRG4, CATSPERQ, DDC, KY, RAG1, C1orf74, MASP1,
ZNF441, SPATA22, ZNF705D, ABCA9, SEPTIN4, POU2AF3, SPMAP2L, ZNF593OS, OR52P1, FYB2, TEX46, H4C13, ALKAL1, KASH5, BNIP5, SLC22A8, PCDHGC3, BBS5, ACMSD, CLDN2, TMIE, KLHL31, CAPN11, PLCXD3, JOSD2,
VTN, AGT, CLIP4, CFAP52, PNPLA1, ZAR1L, BARX1, TACR2, CFAP45, TACSTD2, CD79B, ACTA1, CHRND, JSRP1, ITGBL1, PCDHGB6, ZNF365, MYADML2, IRGM, BMX, SNX31, CEACAM19, RSPH10B, KLK2, PRSS55,
EBF2, RAB3IL1, TBC1D26, ARHGAP20, GAB4, C1orf105, MAP3K19, TIGD6, DCLK3, DPRX, OR4D1, AGXT2, CD53, PIK3IP1, EDN3, PRSS33, CRHBP, LDLRAD2, SLC6A12, CLIC2, AK8, ABCA12, CD101, PARP15, SLCO1C1,
ASCL3, NTF4, NELL1, PF4V1, PGM5, ANGPTL7, MMP19, SDSL, TNMD, MYOZ1, TM4SF19, KIF12, ASCL5, PCDHA13, ADRA2B, ALS2CL, GRIN3B, SERPINB3, MEIS1, ROM1, BCO1, PLA1A, CACNA2D4, TICAM1, FSTL3,
SCUBE2, TRPV4, SULT6B1, ZBTB44, BICD1, ANKRD10, SYT14, GCN1, TRIP11, MACO1, ELL, SHLD2, FBXO6, CLDN15, H2BC18, PLAGL1, ZNF225, NPFFR2, POU2F3, API5, LZTR1, LRRN3, ZNF57, NAT1, RHBDF1,
GAS1, SSTR2, ADGRL3, SP3, SLC44A2, TMEM60, NSFL1C, WNT2B, RAB4B, FKBP7, RMDN2, TMEM276, SVIP, PRPF40A, RGS14, DDX1, FBXO31, RABGGTB, HAAO, FAM227A, PDXP, MRPL30, KNL1, NOS1, XRN1,
IFT57, NUP98, CCNT1, WDR19, LCA5L, GPBP1L1, PARL, ETS1, GSTCD, PDZD11, PODXL, GOLIM4, ADD2, CTNS, TMEM67, ASIC2, PRMT9, CCDC88A

Decreased expression (110):
PROCR, DXO, HDAC11, JUNB, FAM174A, ANKRD34B, SMOX, WFDC10B, GPR153, WFDC3, DUSP11, MTX2, TOGARAM2, COL4A1, B4GAT1, UBXN11, IKBKG, GTF2H3, THPO, PPM1M, SNPH, APOBEC3F, PGBD2, MYO1H, ZNF572,
MADCAM1, APC2, ARSD, SLC16A6, DUSP15, NDST3, GGT7, HID1, LCMT2, RP1L1, ADPRHL1, ZNF774, H4C4, CBFA2T3, SPDYE21, ACKR4, CCDC158, UNC5CL, KRTDAP, P2RY12, TMSB15C, CD247, C6orf47, H3C6, FCRLB,
DYDC2, FAM89B, WFIKKN1, IL7, GUCY1B1, AGPAT3, ZBTB32, VRK3, PRDX4, ARPC1B, TTC1, SMAD7, NEMP1, B3GALNT2, DDR1, CHLSN, WNK2, EDC3, SLC25A5, EFNA4, METRNL, CKS2, ZFP37, CUTC, PPDPF,
NIP7, CRBN, GPRC5C, SMG9, CD163L1, FAM241A, PPP1R37, BTBD6, PPP1R17, PILRA, SLC6A8, NAE1, HSPA9, PHF5A, GRIN2A, ZNF439, MXD1, LRFN2, GOLGA1, PLEC, FDX1, H6PD, ZNF142, RECQL5, HMGCS1,
C4orf36, H1-1, ANKRD42, HLA-F, DEPTOR, HELZ2, DGKI, ZDHHC16, MADD, PHKG2
